Gene set: CPC004 HEPG2 6H-selamectin-10.0
Species: Homo sapiens
Database: Enrichr library LINCS L1000 Chem Pert
Set type: genes differentially expressed after treatment with a drug or compound
Resource: https://clue.io/

Up-regulated or higher (111):
- AAK1 (AP2 associated kinase 1)
- ADAMTS7 (ADAM metallopeptidase with thrombospondin type 1 motif 7)
- ADCYAP1 (adenylate cyclase activating polypeptide 1)
- ADH5 (alcohol dehydrogenase 5 (class III), chi polypeptide)
- AGAP2 (ArfGAP with GTPase domain, ankyrin repeat and PH domain 2)
- AKR1B1 (aldo-keto reductase family 1 member B)
- AMDHD2 (amidohydrolase domain containing 2)
- AQP1 (aquaporin 1 (Colton blood group))
- ARG2 (arginase 2)
- ARHGAP33 (Rho GTPase activating protein 33)
- ARHGAP35 (Rho GTPase activating protein 35)
- ARID5B (AT-rich interaction domain 5B)
- ASB4 (ankyrin repeat and SOCS box containing 4)
- ATP11A (ATPase phospholipid transporting 11A)
- ATP2B3 (ATPase plasma membrane Ca2+ transporting 3)
- ATP6V0E2 (ATPase H+ transporting V0 subunit e2)
- ATXN10 (ataxin 10)
- BAHCC1 (BAH domain and coiled-coil containing 1)
- BCL2 (BCL2 apoptosis regulator)
- BCLAF1 (BCL2 associated transcription factor 1)
- C5 (complement C5)
- CA4 (carbonic anhydrase 4)
- CACNG4 (calcium voltage-gated channel auxiliary subunit gamma 4)
- CACNG5 (calcium voltage-gated channel auxiliary subunit gamma 5)
- CALU (calumenin)
- CARMIL1 (capping protein regulator and myosin 1 linker 1)
- CBR3 (carbonyl reductase 3)
- CCL25 (C-C motif chemokine ligand 25)
- CD44 (CD44 molecule (IN blood group))
- CDC40 (cell division cycle 40)
- CEP72 (centrosomal protein 72)
- CFH (complement factor H)
- CHD8 (chromodomain helicase DNA binding protein 8)
- CLDN7 (claudin 7)
- COLQ (collagen like tail subunit of asymmetric acetylcholinesterase)
- CYLD (CYLD lysine 63 deubiquitinase)
- CYP2R1 (cytochrome P450 family 2 subfamily R member 1)
- DCAF11 (DDB1 and CUL4 associated factor 11)
- DHRS7 (dehydrogenase/reductase 7)
- DKK3 (dickkopf Wnt signaling pathway inhibitor 3)
- EDA2R (ectodysplasin A2 receptor)
- EMC7 (ER membrane protein complex subunit 7)
- EN1 (engrailed homeobox 1)
- ENDOU (endonuclease, poly(U) specific)
- ERAP1 (endoplasmic reticulum aminopeptidase 1)
- FAH (fumarylacetoacetate hydrolase)
- FAIM (Fas apoptotic inhibitory molecule)
- FBXL12 (F-box and leucine rich repeat protein 12)
- FLAD1 (flavin adenine dinucleotide synthetase 1)
- GOLGA1 (golgin A1)
- GUF1 (GTP binding elongation factor GUF1)
- HDAC6 (histone deacetylase 6)
- HDC (histidine decarboxylase)
- HEMK1 (HemK methyltransferase 1, mitochondrial release factors N(5)-glutamine)
- HNF4G (hepatocyte nuclear factor 4 gamma)
- HNRNPAB (heterogeneous nuclear ribonucleoprotein A/B)
- HOMER2 (homer scaffold protein 2)
- HTR5A (5-hydroxytryptamine receptor 5A)
- IFNGR1 (interferon gamma receptor 1)
- IRS4 (insulin receptor substrate 4)
- ITGB5 (integrin subunit beta 5)
- ITPR1 (inositol 1,4,5-trisphosphate receptor type 1)
- JPT2 (Jupiter microtubule associated homolog 2)
- KIF5C (kinesin family member 5C)
- NABP1 (nucleic acid binding protein 1)
- OR10J1 (olfactory receptor family 10 subfamily J member 1)
- PAN2 (poly(A) specific ribonuclease subunit PAN2)
- PHKB (phosphorylase kinase regulatory subunit beta)
- PLP1 (proteolipid protein 1)
- PLS3 (plastin 3)
- PLSCR2 (phospholipid scramblase 2)
- PLXDC1 (plexin domain containing 1)
- PLXNA1 (plexin A1)
- PODXL (podocalyxin like)
- POLR3F (RNA polymerase III subunit F)
- PRNP (prion protein (Kanno blood group))
- PTPN21 (protein tyrosine phosphatase non-receptor type 21)
- RBM15B (RNA binding motif protein 15B)
- REEP5 (receptor accessory protein 5)
- RFPL2 (ret finger protein like 2)
- RFX1 (regulatory factor X1)
- RGS5 (regulator of G protein signaling 5)
- RIMS2 (regulating synaptic membrane exocytosis 2)
- RNASEH2A (ribonuclease H2 subunit A)
- RPL18 (ribosomal protein L18)
- RPL31 (ribosomal protein L31)
- SH3BP5 (SH3 domain binding protein 5)
- SLC22A1 (solute carrier family 22 member 1)
- SLC29A1 (solute carrier family 29 member 1 (Augustine blood group))
- SLC30A10 (solute carrier family 30 member 10)
- SLC38A6 (solute carrier family 38 member 6)
- SLC38A7 (solute carrier family 38 member 7)
- SLC3A2 (solute carrier family 3 member 2)
- SLC5A6 (solute carrier family 5 member 6)
- SMNDC1 (survival motor neuron domain containing 1)
- SMYD3 (SET and MYND domain containing 3)
- SORBS3 (sorbin and SH3 domain containing 3)
- SRGN (serglycin)
- SSTR3 (somatostatin receptor 3)
- TCP10L3 (t-complex 10 like 3 (pseudogene))
- UBQLN2 (ubiquilin 2)
- UTP14A (UTP14A small subunit processome component)
- XPNPEP2 (X-prolyl aminopeptidase 2)
- ZNF783 (zinc finger protein 783)
- ZNHIT2 (zinc finger HIT-type containing 2)
- ZNHIT6 (zinc finger HIT-type containing 6)
- ZPBP (zona pellucida binding protein)
- ZRSR2 (zinc finger CCCH-type, RNA binding motif and serine/arginine rich 2)
- ZSCAN12 (zinc finger and SCAN domain containing 12)
- ZWINT (ZW10 interacting kinetochore protein)
- ZYX (zyxin)

Down-regulated or lower (41):
- CPSF7 (cleavage and polyadenylation specific factor 7)
- ATP6V0A2 (ATPase H+ transporting V0 subunit a2)
- SLC35F6 (solute carrier family 35 member F6)
- ELOVL6 (ELOVL fatty acid elongase 6)
- ARHGAP33 (Rho GTPase activating protein 33)
- EPB41L1 (erythrocyte membrane protein band 4.1 like 1)
- PDE4DIP (phosphodiesterase 4D interacting protein)
- FLJ11292
- ARIH2 (ariadne RBR E3 ubiquitin protein ligase 2)
- ATF5 (activating transcription factor 5)
- FH (fumarate hydratase)
- APLNR (apelin receptor)
- HBB (hemoglobin subunit beta)
- AGGF1 (angiogenic factor with G-patch and FHA domains 1)
- BCLAF1 (BCL2 associated transcription factor 1)
- ATP6V0E1 (ATPase H+ transporting V0 subunit e1)
- CRIPT (CXXC repeat containing interactor of PDZ3 domain)
- CNOT6 (CCR4-NOT transcription complex subunit 6)
- ADSS2 (adenylosuccinate synthase 2)
- ACTN4 (actinin alpha 4)
- PMAIP1 (phorbol-12-myristate-13-acetate-induced protein 1)
- RAB27A (RAB27A, member RAS oncogene family)
- ANK2 (ankyrin 2)
- BCKDHB (branched chain keto acid dehydrogenase E1 subunit beta)
- BMAL1 (basic helix-loop-helix ARNT like 1)
- CNOT4 (CCR4-NOT transcription complex subunit 4)
- EAF2 (ELL associated factor 2)
- ADGRE5 (adhesion G protein-coupled receptor E5)
- CCZ1 (CCZ1 vacuolar protein trafficking and biogenesis associated)
- BCAT1 (branched chain amino acid transaminase 1)
- CHIC2 (cysteine rich hydrophobic domain 2)
- IL16 (interleukin 16)
- CHST3 (carbohydrate sulfotransferase 3)
- P2RY14 (purinergic receptor P2Y14)
- ADAP1 (ArfGAP with dual PH domains 1)
- CCDC7 (coiled-coil domain containing 7)
- OXCT1 (3-oxoacid CoA-transferase 1)
- GRIP2 (glutamate receptor interacting protein 2)
- CLCNKB (chloride voltage-gated channel Kb)
- COPB2 (coat protein complex I subunit beta 2)
- GP2 (glycoprotein 2)
